Gene set: CSNK1A1L knockdown 96h MCF7
Species: Homo sapiens
Database: Enrichr library L1000 Kinase and GPCR Perturbations
Set type: genes differentially expressed after knockdown, knockout, mutation or overexpression of the named gene
Resource: https://clue.io/

Up-regulated or higher (300):
KSR1, MGC2752, CCL24, SCARB1, MACF1, ZNF696, BICDL1, MKRN3, WIZ, HEMK1, HNRNPUL1, ADD2, AURKC, TTI1, SLC12A3, EFR3B, BAGE, ESR1, FBXW10B, CORT, HNRNPA1, RPL21, CLEC4M, CHRNG, DNASE1,
PTRH2, NEUROG1, PLA2G10, PRICKLE3, HOMER1, HACD2, KCNE2, ADARB1, HOXA3, WDR12, RPS20, BRF1, NAP1L1, TAAR5, BCORL1, DHX15, NUDT7, ERC1, EEF1AKMT2, CACNG3, GFOD1, HNRNPD, KCNK5, HPX, ANXA2P3,
PCDHGA1, FAABTP, TSPAN5, RGS12, EEF1D, IL18BP, ATP1B2, SPACA1, ATP4B, PDE1C, PROZ, HLA-F, URI1, CRYBB3, CLOCK, PRMT7, CSNK1G3, PGK1, TREX1, LARP7, DNAH9, SCO2, LOC729164, NANOG, MYEF2,
MGAT5, PSG11, PLCG1, FKBPL, BTN2A2, MED22, NGB, ZNF223, HAUS3, AHCTF1, WFDC8, CEP164, SFI1, DCC, RPL35A, CLN8, SEMA3B, H4C4, TEX13B, SZT2, DLL3, CCDC85B, LARP4B, CAMK1G, PA2G4,
FUT5, KIAA0753, ZNF335, PKD2L1, TMEM134, CBFA2T3, MVP, LOC80054, G6PC2, SMAD9, TSC2, LOC100506571, SLC5A5, KCNC3, SAR1B, GNB1, ZNF692, MICOS10P1, CYP2A7P1, TRPM8, SLC22A14, IDH3G, NEMF, RITA1, RBFA,
FAM120C, MTCL2, EEF1A1, UBTF, PDHA1, CADM3, REST, AGO1, LTC4S, MYH3, LAS1L, A4GNT, YRDC, DPP6, MST1L, ASPHD1, VAV3, SLC25A44, RHO, GPR75, LOC100288594, WWOX, BLVRB, DENND6B, KRT19P2,
KIR2DL1, HDAC6, KCNA2, STAB2, ERCC8, GATB, ARHGEF6, RPS19, KLHL35, KRT33B, VDAC1, HOXC5, DMWD, SLC10A1, WNT2B, SLC17A9, CDC42SE1, HRH2, SPTBN5, PPCS, EDA2R, GYG2, BAIAP3, TUBA3D, EWSR1,
ST8SIA5, PIAS2, LMX1B, PDYN, CDC25C, CDHR2, DCSTAMP, SRSF8, FSTL4, EYA4, VWA7, TSSC4, RAB40A, SLC6A7, ST3GAL2, ZNF79, KIR3DS1, GRAMD1B, ZCWPW1, TPT1, QTGAL, CIDEA, OGFOD2, MAP3K8, SPATA31F2P,
SYT12, DDX17, SNX2, ABCC8, NR5A1, ZNF224, SETD4, LY6G6D, CD1C, SETDB1, ZNF331, KDM8, NAA50, CCL13, C22orf31, TUB, MED18, TTPAL, ALPK1, CCDC15, ASIC3, RPS3A, PDE6H, BLVRA, MEF2D,
MYO7A, DAB1, CRHR1, TRIM28, LOC440792, MFSD11, RBP4, INE1, CXXC1, EDEM2, COQ7, CYRIB, CBX6, POP4, GIP, MASP1, RYR2, IL17B, CCDC30, BAZ2A, KIAA1614, EXOSC7, ARR3, SRGAP3, TFPT,
TPD52L2, SLAMF1, HAND1, RAF1, AMBRA1, H2AC15, SLC2A9, TAF1, ADARB2, RPGR, CFAP43, MORC2, MRPL24, SPTAN1, HECW1, CCDC71, TIMM22, LOC157562, MEPE, FGF6, VEZT, AKAP1, VPS53, ELP3, EXOSC2,
COX7C, ZP2, OR7E19P, APOA4, MVD, TRIM45, PDCD11, GABPA, ZNF154, NECAB2, KCNQ1, OR1F2P, AGO3, IKBKG, ZBBX, PHKA2, TNXB, PNPLA3, DHX38, MBD1, CFAP45, HTR1A, H2AC13, PROP1, DNPH1

Down-regulated or lower (300):
CRBN, PRO2012, MCOLN3, CA5B, HECTD4, CDH20, GALT, FOXC2, OSGIN2, CADPS, ADGRV1, F9, NYX, TMPRSS3, RARS2, KIAA1661, TCF3, TUT4, ZNF287, WDCP, DKKL1, TMOD2, MINAR1, KIN, VPS11,
SLC35F6, DNAJC28, DPEP1, ERAP2, ACTN3, PALB2, KANSL3, UBE2D1, GPR39, NECTIN1, ANXA2, TAS2R8, GPR161, OR3A2, PLEKHA1, SNTB1, DIO1, IFNA5, CACNA1G, CNGB1, NPHP1, CACNA2D1, ABAT, GAS2L1, H2BC13,
SMPD1, DAPK2, KIAA1654, ZNF157, PON1, CLASP2, ZMYM2, NMBR, IL13, YTHDF3, DBNDD1, HRH4, NKX2-8, DNAAF8, SLC6A5, TRIM26, RIN1, SOX30, CCDC144A, ATXN7L1, EXOC6B, DIAPH3, RWDD2A, ATP6V1D, PTENP1,
VAMP3, RPE65, TRPC5, MORC4, LRIT1, GCM2, AMELX, HTR1D, TMEM50A, DGKE, SLC5A6, LRRC75B, PTPN21, MTR, LPXN, CCDC9, ESD, MAVS, RASSF7, SLC33A1, TH, RIPPLY3, CENPI, CTAGE1, NF1,
DAPK3, SDAD1, ITGB6, NFKBIA, RAB9BP1, TRIM48, ZKSCAN8, NFKB2, ZBTB7B, SENP2, AGK, YIPF1, ZNF221, USH2A, OSBPL10, CSK, PPEF2, CLEC1A, KIF17, ZNF471, CYLC1, MROH9, ULK4, N4BP2L2-IT2, THNSL2,
CALCR, HMGCS1, VSIG10, AMBP, UBQLN3, NAT8, OTULINL, TRPV1, CCDC181, FAM13B, SMO, FOXE3, PRKAA1, CDY1, SERPINA10, HNF4G, TEX41, SYCP1, CLCA3P, NAG18, GMPR2, ITGAV, SEC14L4, S100A4, SLC35C1,
ATP6V1G2, PLOD3, HOXD13, FUBP3, CYP2A13, MCF2L2, VAMP4, H2AC18, MAP3K9, BAIAP2L2, MIA2, MTRF1L, AKIRIN2-AS1, PIAS4, ITSN2, PTGER4, HDGFL3, PTPRJ, TNN, ZNF81, SIX6, CDC50A, CDK4, PARVB, INS,
SLC25A31, GRIN2D, EPOR, PCDHA3, IL11RA, ORC5, VN1R1, STMN2, SPO11, PI4KB, RUFY1, SLC67A2, CYP2E1, MAGEB3, ELAC1, ATP6V0A2, TSBP1, KRT81, ARFGEF2, CDKL1, NAGK, PSMB6, TMEM127, EMSY, MSH6,
HYMAI, LDHAL6B, GDAP2, PRPS1L1, CXCL1, LCOR, FGF23, TYRO3, VENTXP1, TTBK2, SLC6A2, OPRM1, RFX1, MAP3K7, ZFR2, TMEM214, MORC1, GLT8D2, NUP62CL, SMC6, DUOX1, GNAS, SLC38A4, ABCA1, KDM4D,
BPESC1, GTF3C2, ANKS1B, DNASE1L1, SQSTM1, ZNF813, GSN-AS1, RRM1, LOC440434, CCNT2, DHRS12, PAQR4, LINC00837, CNOT4, REL, KCNJ12, CEP97, HJURP, PCDHGB5, TRIM33, MAPK8IP1, RFX3, ZER1, VPS33B, ZNF286A,
CDK5R1, ROBO3, SLC25A30, SCN7A, KANK3, ETV5, ABCD2, MBP, PCDH11Y, SNRPN, SNAP91, CHMP1A, TARDBP, SGMS1, SSX3, IL4, TMEM242, LTBR, MARCHF2, PAK2, ADAM17, OPN1SW, ZNF674, TJP1, CARD9,
KRT7, PCDHGB6, ADGRB3, ITGAE, WDR77, MAK, DDX19A, KNL1, OR11A1, TIPARP, TIGD6, DERL2, PLEKHM2, DOCK4, PTGDR, FDPS, CNIH3, CDC42, NCLN, NOS2, NCOA3, PDXDC1, IFNA10, TSPAN2, SIRPB1
